Gene set: CPC006 SKM1 6H-BRD-K31342827-12.12
Species: Homo sapiens
Database: Enrichr library LINCS L1000 Chem Pert
Set type: genes differentially expressed after treatment with a drug or compound
Resource: https://clue.io/

Up-regulated or higher (59):
- HAVCR1 (hepatitis A virus cellular receptor 1)
- CIZ1 (CDKN1A interacting zinc finger protein 1)
- MRPL24 (mitochondrial ribosomal protein L24)
- NRTN (neurturin)
- NSUN5 (NOP2/Sun RNA methyltransferase 5)
- GUF1 (GTP binding elongation factor GUF1)
- PTPRC (protein tyrosine phosphatase receptor type C)
- RAB11FIP2 (RAB11 family interacting protein 2)
- BATF (basic leucine zipper ATF-like transcription factor)
- ACAA2 (acetyl-CoA acyltransferase 2)
- CLTA (clathrin light chain A)
- SCCPDH (saccharopine dehydrogenase (putative))
- ARID5B (AT-rich interaction domain 5B)
- UBE3C (ubiquitin protein ligase E3C)
- OGFRL1 (opioid growth factor receptor like 1)
- PLCB3 (phospholipase C beta 3)
- ELK1 (ETS transcription factor ELK1)
- LAG3 (lymphocyte activating 3)
- IGF2BP2 (insulin like growth factor 2 mRNA binding protein 2)
- EIF5A (eukaryotic translation initiation factor 5A)
- C2CD5 (C2 calcium dependent domain containing 5)
- BAHCC1 (BAH domain and coiled-coil containing 1)
- CHN2 (chimerin 2)
- ATP2B1 (ATPase plasma membrane Ca2+ transporting 1)
- H2AC11 (H2A clustered histone 11)
- ALDH7A1 (aldehyde dehydrogenase 7 family member A1)
- PPIA (peptidylprolyl isomerase A)
- PPFIBP2 (PPFIB scaffold protein 2)
- PRX (periaxin)
- TJP1 (tight junction protein 1)
- AKAP9 (A-kinase anchoring protein 9)
- XBP1 (X-box binding protein 1)
- AFF1 (ALF transcription elongation factor 1)
- AQP1 (aquaporin 1 (Colton blood group))
- DKK3 (dickkopf Wnt signaling pathway inhibitor 3)
- DSG2 (desmoglein 2)
- PVR (PVR cell adhesion molecule)
- NAXD (NAD(P)HX dehydratase)
- B9D2 (B9 domain containing 2)
- MAP7 (microtubule associated protein 7)
- ATP9A (ATPase phospholipid transporting 9A)
- HIF1A (hypoxia inducible factor 1 subunit alpha)
- C6orf62 (chromosome 6 open reading frame 62)
- P2RY2 (purinergic receptor P2Y2)
- CACNA1I (calcium voltage-gated channel subunit alpha1 I)
- YRDC (yrdC N6-threonylcarbamoyltransferase domain containing)
- GOLGB1 (golgin B1)
- RPS6KB1 (ribosomal protein S6 kinase B1)
- HADH (hydroxyacyl-CoA dehydrogenase)
- ATP6V0E1 (ATPase H+ transporting V0 subunit e1)
- NVL (nuclear VCP like)
- CACYBP (calcyclin binding protein)
- PGAM1 (phosphoglycerate mutase 1)
- NPAS2 (neuronal PAS domain protein 2)
- GPATCH8 (G-patch domain containing 8)
- CDC20 (cell division cycle 20)
- ADH5 (alcohol dehydrogenase 5 (class III), chi polypeptide)
- CDK2AP1 (cyclin dependent kinase 2 associated protein 1)
- NTRK2 (neurotrophic receptor tyrosine kinase 2)

Down-regulated or lower (117):
ABCC6, ACOT9, ACVRL1, ADA, ADD3, AK2, ALDH9A1, ALDOA, ALMS1, AOX1, AP3S2, APEH, APRT, ARHGEF2, ARHGEF6, ARID3B, ARMC6, ASPH, ASPN, ATG4A, BAD, BCL6, BEX4, BGN, BIRC2,
BMP7, BTG4, CA4, CACNB2, CAPN10, CASP6, CAST, CAT, CCDC144A, CCDC198, CCKBR, CD163, CIAPIN1, CLEC1B, CLEC2B, CNOT1, COA1, COL1A1, CORO1A, CREB3L1, CTBS, CTSS, CTTN, CYLD, DPYD,
EIF2B3, EIF4E2, EPHX2, FERMT2, FGFR3, FKBP1A, GATA3, GNAI2, GPX3, GTF2H3, GZMB, HDAC6, HEXB, HNRNPH2, HSPH1, IER3, IFT74, INF2, ISG20, ITGB4, ITSN1, LIMCH1, MELK, MTERF3, MVB12B,
NPEPL1, NPHS1, NPHS2, NPM1, NPM3, NRG2, PIH1D1, PKP3, PLS1, PLXNB1, PMAIP1, PPP1R13L, PPP1R14B, QTGAL, RAB11B, REEP4, REX1BD, RPA1, RREB1, SERPINA6, SERPINB13, SIRT3, SLC30A10, SMG7-AS1, SMNDC1,
SOD2, SPACA9, SPDL1, SPINK2, SPPL2B, SYT1, TIMM8A, TMEM74B, TNFAIP8, WASHC3, ZC3H7B, ZNF586, ZRSR2, ZSCAN12, ZSCAN16, ZYX, ZZEF1
